BRD-K43620258_3,5-dichloro-2-hydroxy-N-(2-methoxy-5-phenylphenyl)benzenesulfonamide_MCF7_6.0_h_80.0_um
Homo sapiens, Harmonizome dataset LINCS L1000 CMAP Signatures of Differentially Expressed Genes for Small Molecules

Set type: small molecule perturbation
Association: gene-small molecule associations by differential expression of gene following small molecule perturbation
Measurement: gene expression by L1000 assay

Increased expression (98):
1060P11.3 AARS1 ABLIM1 ACKR3 ADM ANXA3 ARHGEF2 ASNS ATF3 ATF4 BHLHE40 CADM1 CARS1 CCN1 CCNL1 CD24 CD55 COG5 CYP1B1 DDIT3 DDIT4 DEPP1 DUSP4 FN1 FOXO3
FTH1 GADD45A GADD45B GARS1 H1-2 H2AC6 H2BC12 H2BC12L H2BC21 H2BC4 H2BC5 HERPUD1 HES1 HMOX1 ICAM1 IER3 IFNAR1 IFRD1 IGF1R IRS1 ISG20 IVNS1ABP JUN JUNB KDM3A
KLF4 KLF6 KLHL24 LXN MAFF MBNL2 MPZL2 MYC NAMPT NEAT1 NEB NEDD9 NELL2 NFIL3 NNMT NUPR1 PELI1 PER1 PHLDA1 PLK2 PPP1R15A RAP1GAP RGCC RHOB RND3
SAT1 SERPINA1 SIK1 SINHCAF SLC3A2 SNHG32 SOX4 STC2 TBC1D9 THBS1 TIPARP TMEM158 TRIB1 TRIB3 TRIM2 TSC22D3 VEGFA XIST YARS1 YPEL5 ZFP36 ZFP36L1 ZNF451

Decreased expression (56):
LYPD3, RALGDS, ATF5, SFPQ, S100A7, TFPI, RNF167, LPCAT1, HAL, HSPA1A, ARL6IP1, COL3A1, ZC3HAV1, UBR7, PRDX1, CCNE1, SUV39H1, B3GNT1, FABP5, SKP2, DAG1, SPCS1, FBXO9, DDX3Y, HPGD,
CCNE2, GATM, PHB1, TFPI2, CALM1, DNMT3B, OXTR, GJA1, MXRA7, ADIRF, CDC25A, CANT1, ENDOD1, FASTKD5, CDCA4, SCP2, CTTN, KRT1, TFDP1, HSPA8, PTGES, MAT2A, MLEC, WFS1, PPIF,
GALNT1, SKP1, RPS4Y1, CDC42, ASCL1, SFN
